# MGS27 Murine hindlimb age56d mdx v ctl PMID 12874102

Organism: Mus musculus
Source: Enrichr library SysMyo Muscle Gene Sets
Set type: genes differentially expressed in disease samples or models against controls
Resource: http://sys-myo.rhcloud.com/

Down-regulated or lower (62):
Abcb4 Acadm Acot13 Acsl1 Acyp1 Adk Aimp2 Amd1 Amz2 Ank Aqp1 Aqp4 Cab39 Ccdc6 Cd24a Chpt1 Ckmt2 Clip4 Cmbl Coq9 DYNLT1 Ech1 Egln1 Ephx2 Ethe1
Fabp3 Fbp2 Gstm5 Hsdl2 Laptm4b Ldhb Lpl Mat2a Mcee Mfn1 Mgst3 Mllt3 Mrpl16 Mrpl34 Nampt Ndufa8 Ndufaf4 Nr1d2 Oxct1 Phpt1 Phyh Pla2g12a Pptc7 Prxl2a PTP4A3ETFDH
Rps6ka2 Sdha Slc37a4 Suclg1 Me1 Timm8b Tle5 Tnks2 Twf2 Ube2b Ugp2 Usp15

Study: PMID:12874102
